Gene set: CPC011 VCAP 24H-alosetron hcl-10.0
Species: Homo sapiens
Database: Enrichr library LINCS L1000 Chem Pert
Set type: genes differentially expressed after treatment with a drug or compound
Resource: https://clue.io/

Up-regulated or higher (30):
ZZEF1, PWP1, HNRNPH2, ZSCAN12, CCND1, ZNF84, KCNJ12, CTSL, ITGB1BP1, ZNHIT1, GLUL, ZYX, ZNRF4, MAT2A, BLTP1, ALG12, ITGA2B, LSM14A, ZRSR2, ARHGAP12, EXT1, ZNF839, DYRK1B, ZNF93, DTL,
ZSCAN16, EDA, CPNE6, POLR1HASP, ZP2

Down-regulated or lower (40):
- CDK7 (cyclin dependent kinase 7)
- PLSCR2 (phospholipid scramblase 2)
- DDX17 (DEAD-box helicase 17)
- SLC38A7 (solute carrier family 38 member 7)
- CDC42 (cell division cycle 42)
- DKC1 (dyskerin pseudouridine synthase 1)
- GP1BA (glycoprotein Ib platelet subunit alpha)
- MCTP1 (multiple C2 and transmembrane domain containing 1)
- DOCK2 (dedicator of cytokinesis 2)
- NTRK2 (neurotrophic receptor tyrosine kinase 2)
- ZWILCH (zwilch kinetochore protein)
- SLC38A6 (solute carrier family 38 member 6)
- ALG8 (ALG8 alpha-1,3-glucosyltransferase)
- SLC3A2 (solute carrier family 3 member 2)
- SOD2 (superoxide dismutase 2)
- KHSRP (KH-type splicing regulatory protein)
- SLC30A10 (solute carrier family 30 member 10)
- ATP6V0A1 (ATPase H+ transporting V0 subunit a1)
- ACOX1 (acyl-CoA oxidase 1)
- SLC29A1 (solute carrier family 29 member 1 (Augustine blood group))
- GP9 (glycoprotein IX platelet)
- KNOP1 (lysine rich nucleolar protein 1)
- CIB2 (calcium and integrin binding family member 2)
- DDX10 (DEAD-box helicase 10)
- CASKIN2 (CASK interacting protein 2)
- SRC (SRC proto-oncogene, non-receptor tyrosine kinase)
- GALK2 (galactokinase 2)
- ABCC3 (ATP binding cassette subfamily C member 3)
- SPPL2B (signal peptide peptidase like 2B)
- NPR2 (natriuretic peptide receptor 2)
- SRPK3 (SRSF protein kinase 3)
- ALPK3 (alpha kinase 3)
- NRG1 (neuregulin 1)
- SNTB2 (syntrophin beta 2)
- PRR16 (proline rich 16)
- SNAPC3 (small nuclear RNA activating complex polypeptide 3)
- CD7 (CD7 molecule)
- IGFBP1 (insulin like growth factor binding protein 1)
- PODXL (podocalyxin like)
- DNPH1 (2'-deoxynucleoside 5'-phosphate N-hydrolase 1)
